Organism: Rattus norvegicus
Source: Enrichr library TG GATES 2020
Set type: genes differentially expressed in rat or human cells and tissues after a compound
Resource: https://toxico.nibiohn.go.jp/english/

Genes (179):
Adar, Ahsp, Aif1, Akr7a3, Alox15, Anpep, Apol9a, Arhgap9, BCL2A1A, Bmf, C1qb, C2h1orf162, C5h1orf210, Ca2, Capg, Casp1, Cav2, Ccn2, Ccng1, Cd200r1l, Cd300a, Cd5l, Cd83, Cmpk2, Cnpl,
Coa5, Crem, Cstf3, Cxadr, Cxcl10, Cyba, Cyp4a8, Cyp4v3, Dab1, Ddit3, Ddx60, Dhx58, Dram1, Dstl1, Eif1a, Eif2b3, Enpp4, Epb41l3, Epsti1, Fcgr3a, Fcmr, Fn3k, Fubp1, Fxyd1, Gas6,
Gbp2, Gbp7, Greb1l, Gtpbp4, Hbs1l, Herc6, Hnrnpu, Hpgds, Hsd17b2, Hspa1a, Hykk, Id1, Ifi27l2a, Ifi44l, Ifih1, Ifit2, Ifit3, Ifitm3, Igf2bp3, IGHM, Igsf6, Igtp, Il10ra, Il7r, Irf7,
Irf9, IRGM1, Isg15, Isyna1, Kifc3, Klf6, Krt18, Lepr, Lgals3, Lgals3bp, Lgals9, LOC100909928, LOC100910973, LOC100911030, LOC102550824, LOC102553883, LOC500013, LOC501038, LOC684841, Ltc4s, Ly6e, Ly86, Mbnl3, Mcpt1, Mdm2,
Micu2, Mis18a, Mitd1, Mpeg1, Ms4a2, Ms4a6a, Mx1, Mx2, Mybl1, Nampt, Nolc1, Nop56, Nsd3, Nsun4, Nutf2, Oas1a, Oasl2, Pank3, Parp12, Parp14, Parp9, Pdk1, Pggt1b, Pik3r1, Pla1a,
Plaat3, Pmp22, Ppp1r15a, Psmb10, Psmb8, Psmb9, Ptprc, Pyroxd2, Ranbp17, Rassf1, Rcan2, Reep5, Rexo4, Rgs3, Ripk3, Rnd1, Rnf114, Rnf213, Rsad2, RT1-CE5, RT1-S3, Rtp4, Samd9l2, Selenop, Sfpq,
Sgcb, Slc15a3, Slc66a3, Slfn3, Spats2l, Sqor, Stat1, Tap1, Tfrc, Tlr1, Tlr8, Tmbim7, Tmem106a, Tnfaip3, Tnfrsf12a, Tollip, Tpm3, Trafd1, Trex1, TRIM30E-PS1, TRIM34B, Trim36, Tspan33, Uba7, Ube2l6,
Unc93b1, Usp18, Zdhhc2, Zfp212

Gene set: 7d AAA
